# RFWD2 KD human GSE27914 sample 1243

Organism: Homo sapiens
Source: Enrichr library Gene Perturbations from GEO
Set type: genes differentially expressed after knockdown, knockout, mutation or overexpression of the named gene
Resource: http://www.ncbi.nlm.nih.gov/geo/

Up-regulated or higher (297):
ABTB2, ADGRF4, AGPAT5, AGR2, AHR, AKR1C2, AKR1C3, AKT1S1, ALAS1, ALDH3B2, ALPK3, AMACR, ANGPT2, ANKRD22, ANKRD28, APP, AQP3, ARFGEF3, ARHGAP18, ARHGAP42, ARHGEF26-AS1, ARSG, ASAP2, ASZ1, ATP2B1,
ATP2C1, ATXN1, BLNK, BMERB1, BZW2, C12orf60, CA12, CA13, CADPS2, CARD9, CASP4, CBLB, CCL3, CD68, CDH26, CDKN2B, CEMIP2, CENPN, CES1, CLDN8, CLIC2, COL5A2, CP, CRIM1, CRISP3,
CRYBG1, CTH, CXCL11, CXCL8, CXCR4, CYP39A1, CYP3A5, DCAF17, DGKH, DHRS3, DMRT1, DNAJC12, DSC3, DUSP4, DUSP6, EML4, EML6, ENC1, ENPP1, EPHA1, ERCC5, ERN1, EYS, FABP5, FAM131B,
FAM222A-AS1, FAXDC2, FCGBP, FGF13, FJX1, FKBP11, FLJ13744, FLJ45482, FNIP2, G6PD, GAL, GALNT10, GAREM1, GASK1B, GBP1, GBP2, GMNN, GNAI1, GPAT3, GPCPD1, GPM6B, GPNMB, GRAMD1C, GRB14, GSTT2,
HACL1, HEG1, HK2, HMGCS1, HSD11B2, HSPB8, ID2, ID3, IL6R, IQCF5, ISG20, ITGA2, ITGA6, ITPR1, KCNS3, KCNU1, KHDRBS3, KITLG, KLHL24, KNG1, LAMC1, LCOR, LDHC, LINC00240, LINC01094,
LINC01341, LINC01560, LIPH, LIPT1, LOC100190986, LOC100289109, LOC100290070, LOC100506676, LOC100506935, LOC100507039, LOC100507507, LOC100509635, LOC101928035, LOC151878, LOC157860, LOC400958, LOC729580, LOXL1, LOXL1-AS1, LPAR6, LUM, LY96, LYRM4, MAB21L3, MAN1A1,
MAP3K5, MARCHF11, MARS2, MCTP1, MCU, METTL8, MIF-AS1, MIR4435-2HG, MIR646HG, MIXL1, MMP1, MMP10, MMP7, MPHOSPH6, MSMO1, MTRR, MYOM2, NABP1, NCEH1, NCOA7, NFRKB, NOS3, NOX1, NPTX2, NPW,
NTN4, NTPCR, NTS, NUDT4, ODAM, OSR2, PAGE1, PALMD, PCDHA6, PCNX1, PDP1, PEX13, PI3, PIGC, PIP, PKIB, PLA2G7, PLK2, PLPP2, PLXDC2, PNP, POGLUT2, POLR3G, POU2F3, PPP1R14A,
PPP1R14C, PPP2R2A, PRAG1, PRKAA1, PRMT3, PROCR, PRRG4, PRSS23, PRUNE2, PSD3, RBBP8NL, RBM7, RDH10, REXO2, RGS17, RGS2, RIN2, RIPOR2, RNF148, RPGR, RPL21P28, RPS6KA6, S100A11, S100A9, S100P,
SAA2, SAP30L-AS1, SAXO2, SCGB2A1, SDF2L1, SERPIND1, SGK1, SIPA1L2, SLC16A1, SLC16A6, SLC16A9, SLC19A2, SLC22A23, SLC4A4, SLC4A7, SLC7A11, SLC7A5, SLC9A7, SLFN5, SLITRK6, SLPI, SMAD1, SMCO3, SMIM13, SMIM3,
SMPDL3A, SOD2, SOX8, SPCS3, SPRR1A, SPRY1, SPTLC3, SRD5A3, STEAP3, STK3, STMP1, STX19, SUCO, SYTL2, TAF13, TASP1, TCIM, TFF1, THBS1, TM4SF1, TMEM154, TMEM238, TMEM45A, TMEM45B, TMPRSS11E,
TMSB10, TNFAIP6, TNFAIP8, TNFRSF11B, TNFRSF12A, TNFRSF21, TNFSF15, TRAPPC3L, TRIB1, TRMT10A, TSPAN15, TSPAN5, UBXN8, UGT2B28, VASN, VAV3, VHRT, WIPI1, YAP1, ZBTB32, ZDHHC23, ZYX

Down-regulated or lower (303):
ABCC6P1, ABCG1, ABHD10, ACKR3, ADD3, ADIRF-AS1, ADRA2A, AFF3, AGBL2, AKR7A2, ALCAM, ALDH6A1, ANKRD31, AR, ARG2, ARHGAP28, ARHGEF26, AS3MT, BARD1, BCHE, BKGD, BMI1, BTNL2, C1orf116, C22orf46P,
C9orf40, CAND1, CASTOR1, CBX7, CCDC74A, CCDC9B, CCL2, CCL8, CCNA2, CCNDBP1, CD274, CDCA3, CDKN2C, CELF6, CENPU, CEP120, CEP55, CERK, CFAP119, CHPT1, CLUL1, CNTN3, COLEC10, COP1, CPNE3,
CPVL, CREB3L4, CRISPLD1, CRNKL1, CYB561A3, DDAH2, DDIT4L, DDX60, DEGS1, DHRS11, DHRS2, DIO1, DOCK4-AS1, DONSON, DPP3, DSEL, DUBR, ECI2, EFCAB11, EGR1, ELMO3, ELOVL7, EMB, EMBP1, EN2,
ENDOD1, ENO2, EPHA6, EPHX2, ERLN, ETV1, F8, FAM228B, FAM3B, FANCG, FBLN5, FBXL2, FBXL7, FIGNL1, FKBP9, FLJ31945, FLNB, FLOT2, G2E3, GCG, GCHFR, GIMAP6, GLIS2, GNG13, GOLGA8H,
GPER1, GPR143, GPR158, GPRASP2, GRB10, H1-0, HERC5, HES6, HLA-DRA, HMGN2P46, HOXC4, HOXC6, HOXC9, HPD, IFI27, ILK, IRF9, JAK2, JUN, KCND2, KCNN2, KIF20A, KIFBP, LAMB2, LANCL1,
LBH, LDHD, LIN7A, LINC00536, LINC00844, LINC01426, LINC01516, LINC01619, LITATS1, LOC100289610, LOC100505658, LOC100505666, LOC100506445, LOC100506730, LOC100506748, LOC100506816, LOC100506827, LOC100507635, LOC100507773, LOC100509683, LOC101927058, LOC113230, LOC152274, LOC158960, LOC286370,
LOC646482, LOC654342, LRRN1, MAFB, MAGI2, MAN2B1, MAP1B, MAP2K6, MBOAT2, MCCC2, MDK, MID1, MIPEP, MMP16, MPND, MYNN, NELFCD, NIPSNAP3A, NKX3-1, NR3C2, NUCB2, NUCKS1, NVL, OAT, OPRK1,
PBX1, PCDH11Y, PCDHB10, PCDHB14, PCED1B, PCYOX1, PEG3, PEG3-AS1, PGM3, PHYH, PIGH, PIK3CB, PJA2, PLEKHH1, PLGRKT, PMM1, PNKP, PODXL, PP14571, PPP1R26-AS1, PRKAG1, PRKCD, PRR15L, PRSS16, PTGFR,
PUDP, QARS, RABL3, RAD51AP1, RALYL, RANBP3L, RASA4, RASSF3, RBM4B, RDH12, REPS2, RETREG1, RETSAT, RFNG, RIMBP3C, RLN1, RLN2, RPA1, SACK1D, SAR1B, SEMA3G, SENP2, SEPTIN5, SERPINB6, SFXN2,
SH3RF1, SI, SIDT2, SKP2, SLC14A2, SLC19A4P, SLC23A1, SLC27A3, SLC2A12, SLC30A4, SLC35A5, SLC37A4, SLC44A4, SLC45A3, SNORA71B, SOCS2, SPATA20, SPPL2C, SRRM5, SSBP3, ST6GALNAC1, STAM, STX12, STXBP5L, STYXL2,
SYPL2, TAOK3, TARP, TBPL1, TDP1, TENM2, TESK2, TK1, TM2D3, TM7SF2, TMC4, TMC6, TMEM230, TMEM255B, TMEM38A, TMLHE-AS1, TMPRSS2, TMSB15A, TNFRSF19, TNFSF4, TOX3, TRAPPC6A, TRIM22, TRIM48, TRIM68,
TSHZ1, TUBB4A, TUSC1, TVP23B, TXNDC16, TXNIP, TXNRD3, UAP1L1, UBD, UBE2D1, USP9Y, WDR45B, WDR76, YPEL1, ZBTB16, ZC3H6, ZFP2, ZG16B, ZIC2, ZKSCAN8, ZMAT1, ZMYND12, ZNF204P, ZNF367, ZNF532,
ZNF652, ZNF788P, ZWINT

Study: GSE27914
